Organism: Homo sapiens
Source: Harmonizome dataset LINCS L1000 CMAP CRISPR Knockout Consensus Signatures
Set type: gene perturbation
Association: gene-gene associations by differential expression of gene A following perturbation of gene B
Measurement: gene expression by L1000 assay

Increased expression (250):
HS2ST1, COG7, NCOA3, PITX3, GABRP, TACSTD2, MEIS2, KRT23, DKK1, CXCL12, SCGB2A1, MKNK2, PROM1, THBS2, TFPI, PAPSS2, S100A8, ZNF91, BMP4, TIMM22, PRKAR2B, PLIN2, S100A7, CRABP2, BAX,
MPO, CXCL14, CKAP4, KRT19, AQP3, DPYD, LYZ, LCP1, PABPC4, TSPYL5, THBS1, RGS4, YWHAB, SSBP2, WFDC1, SLC2A10, IDH2, GSTM3, PEG3, INAVA, LXN, TYRP1, MARCKS, CRABP1, GUCY2C,
CRISP3, ARMCX1, CPM, CREB3L1, TMT1A, DLK1, ATP2B1, L1CAM, SRC, AK4, SNCA, ADGRL2, NPHS2, DIRAS3, SLC5A6, RIMBP2, UMOD, IRX5, GNAS, NPTX2, SPRR3, BAMBI, MT1F, PLAT, HERPUD1,
MAN1C1, NIBAN1, CHGB, ELANE, PDIA3, TMED9, MS4A1, ASCL1, MFAP3L, PCSK1N, TGFBR3, INA, LCN2, VTCN1, FAIM, CD200, DEFB1, BEX1, ZNF512B, PBX3, SLC12A1, FBP1, QPRT, ANXA1, RAB11FIP1,
CLDN10, GPM6B, CAMK2N1, POLR2I, RAP1B, DENND1B, CTDSPL, BHMT, COLEC11, AOX1, FBXW7, CHFR, SCNN1B, OAT, CYP27A1, MMP7, DCUN1D4, SIX2, ZC2HC1A, LY75, KRT5, ISYNA1, SLPI, OGFOD1, NR2F1,
GYPC, ITGA8, FST, HNMT, NR2F2, AMIGO2, MYBL1, EFNA5, RHOBTB1, RCAN1, U2AF1, CXADR, CLC, TRMT2B, DLST, CAMP, VNN1, TGIF2, SEZ6L2, EPB41L1, ACP2, FMO1, ACVR2A, MUC5AC, DDX11,
MME, SRGN, ATP8B1, IRAK3, S100A9, KLF6, LARS1, CSRP3, PRG2, CEP15, SOX10, RAD54B, PNMA8A, AKAP8, ACAT2, ADM, DDX21, TERT, SEC62, TFRC, TCN1, ZNF652, SUSD4, PRKD3, CYP1B1,
ATP6V0A4, FKBP5, SLC35E3, ZMYND8, MEN1, MRC2, ZNF160, SLC22A8, SP140L, ROBO1, IKBKE, TUBA1A, CHIT1, PTPRO, CA2, MMP9, ADD3, PLEKHF2, LAPTM4B, ARMCX2, AKT3, UCP2, MT1HL1, KCNJ16, RIPK2,
BBX, FLCN, KLHDC8A, ECHDC2, CD52, SLC47A1, BCL11A, GATA3, TRIM29, RAB29, PRR7, NELL1, FJX1, COX5A, SKAP2, EFHD1, RAB36, GATM, COX4I1, NUDT21, NT5DC2, TAGLN3, HEY1, CUBN, PTGIS,
INSM1, HOXC10, ST3GAL6, SLC17A5, SPINK1, SOCS2, FOS, CD36, PPP1CB, PADI2, DNAJC7, PAH, CLDN8, SERPINA5, MAGT1, KCNS1, ASRGL1, KPNA6, SAMHD1, PLBD1, EPRS1, SPINT1, AMMECR1, MYH10, GNAO1

Decreased expression (249):
FIS1, CD320, TSPAN8, APOLD1, TPSAB1, TFF3, TGFBI, SPARCL1, NRN1, MET, C1QA, CAV1, C1QB, LEF1, ETS2, PGGHG, IRS2, LGR5, RALB, SLC1A1, CXCL13, MRPS30, PSMD10, EFNB2, TSPAN13,
CD93, PCDH17, RNASE1, GEM, CXCL11, RIN2, MAGED1, LUC7L3, GZMA, EGR2, VWF, HOPX, SH3BP4, DOCK9, CD163, CD14, SORD, TCIM, ELOVL5, SERPINA1, STEAP1, MPRIP, GRIA2, UGT2B17, SHTN1,
SIK1, EMP1, ASNS, PRF1, ODC1, MAP7, CLDND1, GSTA4, CEACAM6, FMOD, HMOX1, RELB, CKS2, CXCL2, ID1, FGF13, RRAGA, JCHAIN, CD99, CUX2, EIF2AK2, COL4A2, PLVAP, TGM2, RPS6KA5,
PMP22, S100A4, PLS3, AGR2, SSX1, MLLT11, IL32, ID3, GJA1, TYMS, CHKB, FCER1G, HMGB3, GPX3, COMP, MMP3, GLRX, CFTR, LBH, ARPP19, CDH17, DGKD, EFNA1, TCF12, FAM111A,
LRIG1, GDE1, RPS4Y1, NR4A1, ADIRF, MALL, PELO, CXCL10, ZBED2, CBX1, PILRB, IGFBP6, ACKR1, MKNK1, GZMB, HMGCS1, VSIG4, GZMK, MS4A6A, VGLL4, COMMD3, ZMIZ1, TTN, MS4A4A, KIF5B,
FZD5, TMEM135, TBCD, FCGR2A, SAR1B, SLC39A14, LGALS8, NBL1, GOLM1, SLC26A3, NNT, COL14A1, MSRB2, REEP5, CALCOCO2, MRFAP1L1, KCTD5, LAMP2, FOCAD, GADD45A, PTK2, CDH5, PNISR, ALDH2, TM4SF1,
MXRA7, CASP7, GPRC5A, WAC, RAMP1, YAP1, USP7, DAAM2, NUSAP1, ADO, RCHY1, BHLHE40, PRDX4, ABCC4, SEMA6A, PLPP1, STK26, ARHGEF12, DLG5, IGHMBP2, NAT1, PPP3CA, EPHB2, CDK5RAP3, SEMA4D,
RBM7, LMO3, ANOS1, IL11RA, CKM, TSC22D1, MYO1D, AUTS2, CCL19, STAB1, MYO10, DUSP14, POLR2A, NRBF2, HSPB8, PRKCZ, MAOA, CHN1, ADGRF5, TNNC2, RBM47, STXBP6, RHOA, FBXO7, GRK5,
PNN, PFKP, GLUL, UPF3A, HLA-DPA1, CRISPLD2, KDM6A, SEPTIN4, GOLIM4, DAPK1, TSC2, TPST2, NPC2, ATP8A1, NXT2, ASPN, BAG2, MYO5C, NPY1R, KIAA0232, OGT, ZWINT, CCL4, AKR1C3, SLC3A2,
HSPA6, HNRNPH2, SLC30A1, CHMP4A, ITPK1, HEPH, AFF1, HSPA4L, SPAG9, TMPRSS2, SLC7A5, ARHGEF10, NEDD8, POF1B, CST3, H2BC12, KLHL41, RALBP1, QDPR, SLCO2B1, ELN, ECI2, ZEB1, ALDH3A1

Gene list: CIITA
class II, major histocompatibility complex, transactivator. This gene encodes a protein with an acidic transcriptional activation domain, 4 LRRs (leucine-rich repeats) and a GTP binding domain. The protein is located in the nucleus and acts as a positive regulator of class II major histocompatibility complex gene transcription, and is referred to as the "master control factor" for the expression of these genes. The protein also binds GTP and uses GTP binding to facilitate its own transport into the nucleus. Once in the nucleus it does not bind DNA but rather uses an intrinsic acetyltransferase (AT) activity to act in a coactivator-like fashion. Mutations in this gene have been associated with bare lymphocyte syndrome type II (also known as hereditary MHC class II deficiency or HLA class II-deficient combined immunodeficiency), increased susceptibility to rheumatoid arthritis, multiple sclerosis, and possibly myocardial infarction. Several transcript variants encoding different isoforms have been found for this gene. [provided by RefSeq, Nov 2013] (NCBI Entrez Gene Database, 4261)
Link: https://ncbi.nlm.nih.gov/gene/4261
